# dobutamine-6286

Organism: Homo sapiens
Source: Harmonizome dataset CMAP Signatures of Differentially Expressed Genes for Small Molecules
Set type: small molecule perturbation
Association: gene-small molecule associations by differential expression of gene following small molecule perturbation
Measurement: gene expression by microarray

Increased expression (99):
- ADAMTS5 (ADAM metallopeptidase with thrombospondin type 1 motif 5)
- APC (APC regulator of Wnt signaling pathway)
- AQP3 (aquaporin 3 (Gill blood group))
- ARHGAP44 (Rho GTPase activating protein 44)
- ARHGEF2 (Rho/Rac guanine nucleotide exchange factor 2)
- ARR3 (arrestin 3)
- ATF3 (activating transcription factor 3)
- BCL11B (BCL11 transcription factor B)
- BCL2L11 (BCL2 like 11)
- BTBD8 (BTB domain containing 8)
- CALCR (calcitonin receptor)
- CCNP (cyclin P)
- CD24 (CD24 molecule)
- CD55 (CD55 molecule (Cromer blood group))
- CDKN1C (cyclin dependent kinase inhibitor 1C)
- CELA2A (chymotrypsin like elastase 2A)
- CEMIP (cell migration inducing hyaluronidase 1)
- CGA (glycoprotein hormones, alpha polypeptide)
- CLN8 (CLN8 transmembrane ER and ERGIC protein)
- CNOT4 (CCR4-NOT transcription complex subunit 4)
- COL11A2 (collagen type XI alpha 2 chain)
- CSGALNACT1 (chondroitin sulfate N-acetylgalactosaminyltransferase 1)
- CTH (cystathionine gamma-lyase)
- CWF19L1 (CWF19 like cell cycle control factor 1)
- CXCL8 (C-X-C motif chemokine ligand 8)
- DHRS9 (dehydrogenase/reductase 9)
- DUSP1 (dual specificity phosphatase 1)
- EGR1 (early growth response 1)
- ELF3 (E74 like ETS transcription factor 3)
- EPAS1 (endothelial PAS domain protein 1)
- ETNK2 (ethanolamine kinase 2)
- FGFR1 (fibroblast growth factor receptor 1)
- GAL (galanin and GMAP prepropeptide)
- GPRC5A (G protein-coupled receptor class C group 5 member A)
- GTF2A1 (general transcription factor IIA subunit 1)
- HAAO (3-hydroxyanthranilate 3,4-dioxygenase)
- HBEGF (heparin binding EGF like growth factor)
- IKBKE (inhibitor of nuclear factor kappa B kinase subunit epsilon)
- IL11 (interleukin 11)
- IL1R2 (interleukin 1 receptor type 2)
- IL33R (interleukin 33 receptor)
- ISG20 (interferon stimulated exonuclease gene 20)
- ITPR1 (inositol 1,4,5-trisphosphate receptor type 1)
- KCNJ2 (potassium inwardly rectifying channel subfamily J member 2)
- KLHDC3 (kelch domain containing 3)
- KRT6B (keratin 6B)
- KRT8P12 (keratin 8 pseudogene 12)
- LIG3 (DNA ligase 3)
- LMNA (lamin A/C)
- MAP7 (microtubule associated protein 7)
- MIR9-1HG (MIR9-1 host gene)
- MMRN2 (multimerin 2)
- MTCL2 (microtubule crosslinking factor 2)
- MYH14 (myosin heavy chain 14)
- N4BP1 (NEDD4 binding protein 1)
- NDRG4 (NDRG family member 4)
- NF1 (neurofibromin 1)
- NOCT (nocturnin)
- NPEPL1 (aminopeptidase like 1)
- NR4A2 (nuclear receptor subfamily 4 group A member 2)
- NT5M (5',3'-nucleotidase, mitochondrial)
- OAS1 (2'-5'-oligoadenylate synthetase 1)
- OVOL2 (ovo like zinc finger 2)
- PAPPA2 (pappalysin 2)
- PIK3IP1 (phosphoinositide-3-kinase interacting protein 1)
- PITPNC1 (phosphatidylinositol transfer protein cytoplasmic 1)
- PLIN2 (perilipin 2)
- PRB1 (proline rich protein BstNI subfamily 1)
- PRDM14 (PR/SET domain 14)
- PTCH1 (patched 1)
- PTGES (prostaglandin E synthase)
- PTHLH (parathyroid hormone like hormone)
- PTK6 (protein tyrosine kinase 6)
- PXMP4 (peroxisomal membrane protein 4)
- RAB11FIP3 (RAB11 family interacting protein 3)
- RBM12B (RNA binding motif protein 12B)
- RPH3AL (rabphilin 3A like (without C2 domains))
- RRAGB (Ras related GTP binding B)
- S100P (S100 calcium binding protein P)
- SCAMP1 (secretory carrier membrane protein 1)
- SCAPER (S-phase cyclin A associated protein in the ER)
- SERPINB3 (serpin family B member 3)
- SIRT5 (sirtuin 5)
- SMOX (spermine oxidase)
- SND1-IT1 (SND1 intronic transcript 1)
- SRRT (serrate, RNA effector molecule)
- STC1 (stanniocalcin 1)
- TAF1 (TATA-box binding protein associated factor 1)
- TBC1D1 (TBC1 domain family member 1)
- TBC1D30 (TBC1 domain family member 30)
- TBL1X (transducin beta like 1 X-linked)
- TEX15 (testis expressed 15, meiosis and synapsis associated)
- TGFB2 (transforming growth factor beta 2)
- TMEM53 (transmembrane protein 53)
- TNC (tenascin C)
- TRANK1 (tetratricopeptide repeat and ankyrin repeat containing 1)
- UCP2 (uncoupling protein 2)
- WHRN (whirlin)
- ZNF768 (zinc finger protein 768)

Decreased expression (99):
- ACTR3B (actin related protein 3B)
- ADAM15 (ADAM metallopeptidase domain 15)
- ALKBH4 (alkB homolog 4, lysine demethylase)
- ANOS1 (anosmin 1)
- APLP1 (amyloid beta precursor like protein 1)
- ARHGDIB (Rho GDP dissociation inhibitor beta)
- ASB7 (ankyrin repeat and SOCS box containing 7)
- BIRC3 (baculoviral IAP repeat containing 3)
- C3orf52 (chromosome 3 open reading frame 52)
- CATSPERZ (catsper channel auxiliary subunit zeta)
- CCDC25 (coiled-coil domain containing 25)
- CCDC85C (coiled-coil domain containing 85C)
- CCN2 (cellular communication network factor 2)
- CCS (copper chaperone for superoxide dismutase)
- CD70 (CD70 molecule)
- CDADC1 (cytidine and dCMP deaminase domain containing 1)
- CLCN2 (chloride voltage-gated channel 2)
- DIPK1A (divergent protein kinase domain 1A)
- DYNC2H1 (dynein cytoplasmic 2 heavy chain 1)
- ELOVL4 (ELOVL fatty acid elongase 4)
- ENTPD3 (ectonucleoside triphosphate diphosphohydrolase 3)
- ESM1 (endothelial cell specific molecule 1)
- FAAP100 (FA core complex associated protein 100)
- FKBP1B (FKBP prolyl isomerase 1B)
- FSD1 (fibronectin type III and SPRY domain containing 1)
- GAREM1 (GRB2 associated regulator of MAPK1 subtype 1)
- GBX2 (gastrulation brain homeobox 2)
- GLCE (glucuronic acid epimerase)
- GNA13 (G protein subunit alpha 13)
- GNAZ (G protein subunit alpha z)
- GNG4 (G protein subunit gamma 4)
- GPR3 (G protein-coupled receptor 3)
- GRAMD2B (GRAM domain containing 2B)
- GRWD1 (glutamate rich WD repeat containing 1)
- GSTZ1 (glutathione S-transferase zeta 1)
- H3C8 (H3 clustered histone 8)
- HDAC5 (histone deacetylase 5)
- HIRA (histone cell cycle regulator)
- HIVEP3 (HIVEP zinc finger 3)
- HOXC8 (homeobox C8)
- HS1BP3 (HCLS1 binding protein 3)
- IFNAR1 (interferon alpha and beta receptor subunit 1)
- IFT54 (intraflagellar transport 54)
- IL4R (interleukin 4 receptor)
- JCAD (junctional cadherin 5 associated)
- KIF16B (kinesin family member 16B)
- LYL1 (LYL1 basic helix-loop-helix family member)
- MEIS1 (Meis homeobox 1)
- MICALL2 (MICAL like 2)
- MUC3B (mucin 3B, cell surface associated)
- NPM3 (nucleophosmin/nucleoplasmin 3)
- NUDT13 (nudix hydrolase 13)
- PALMD (palmdelphin)
- PDE12 (phosphodiesterase 12)
- PDLIM2 (PDZ and LIM domain 2)
- PEX13 (peroxisomal biogenesis factor 13)
- PLAT (plasminogen activator, tissue type)
- POMT1 (protein O-mannosyltransferase 1)
- POR (cytochrome p450 oxidoreductase)
- PPM1H (protein phosphatase, Mg2+/Mn2+ dependent 1H)
- PRPH (peripherin)
- PRR7 (proline rich 7, synaptic)
- PTX3 (pentraxin 3)
- QTRT1 (queuine tRNA-ribosyltransferase catalytic subunit 1)
- RAB8B (RAB8B, member RAS oncogene family)
- RASSF2 (Ras association domain family member 2)
- RHOBTB1 (Rho related BTB domain containing 1)
- RNF31 (ring finger protein 31)
- ROBO3 (roundabout guidance receptor 3)
- RUNDC3B (RUN domain containing 3B)
- SCG5 (secretogranin V)
- SCN1B (sodium voltage-gated channel beta subunit 1)
- SERPINE1 (serpin family E member 1)
- SH3TC2 (SH3 domain and tetratricopeptide repeats 2)
- SLC17A5 (solute carrier family 17 member 5)
- SLC1A3 (solute carrier family 1 member 3)
- SLC25A28 (solute carrier family 25 member 28)
- SLC2A10 (solute carrier family 2 member 10)
- SLC39A1 (solute carrier family 39 member 1)
- SLC3A1 (solute carrier family 3 member 1)
- SMAD7 (SMAD family member 7)
- SPATA7 (spermatogenesis associated 7)
- STBD1 (starch binding domain 1)
- STX1A (syntaxin 1A)
- THBS3 (thrombospondin 3)
- TMEM242 (transmembrane protein 242)
- TRIM9 (tripartite motif containing 9)
- TRNAU1AP (tRNA selenocysteine 1 associated protein 1)
- TRPC4AP (transient receptor potential cation channel subfamily C member 4 associated protein)
- TTC23 (tetratricopeptide repeat domain 23)
- TUBG2 (tubulin gamma 2)
- ZBTB39 (zinc finger and BTB domain containing 39)
- ZDHHC24 (zDHHC palmitoyltransferase 24)
- ZNF197 (zinc finger protein 197)
- ZNF214 (zinc finger protein 214)
- ZNF253 (zinc finger protein 253)
- ZNF324 (zinc finger protein 324)
- ZNF747 (zinc finger protein 747)
- ZNF767P (zinc finger family member 767, pseudogene)
